Organism: Homo sapiens
Source: Harmonizome dataset NIBR DRUG-seq U2OS MoA Box Gene Expression Profiles
Set type: drug perturbation
Association: gene-drug perturbation associations by differential expression of gene following drug perturbation
Measurement: gene expression by RNA-seq

Increased expression (12):
- HSPB1 (heat shock protein family B (small) member 1)
- PGP (phosphoglycolate phosphatase)
- RHOG (ras homolog family member G)
- GLB1L2 (galactosidase beta 1 like 2)
- RPS10-NUDT3 (RPS10-NUDT3 readthrough)
- KRT81 (keratin 81)
- APRT (adenine phosphoribosyltransferase)
- MYL6 (myosin light chain 6)
- LSM7 (LSM7 homolog, U6 small nuclear RNA and mRNA degradation associated)
- DNAJC8 (DnaJ heat shock protein family (Hsp40) member C8)
- RPL23 (ribosomal protein L23)
- YBX1 (Y-box binding protein 1)

Decreased expression (1):
- MRPL41 (mitochondrial ribosomal protein L41)

Set: AB-73-ZX03_0.1uM
Dose=0.1uM, N-[(1R,3R)-3-[2-(3-chlorophenyl)ethynyl]-3-hydroxycyclohexyl]pyridine-3-carboxamide, mgluR5 Antagonists targeting GRM5 (Novartis, 66869370)
Link: https://pubchem.ncbi.nlm.nih.gov/compound/66869370
